Organism: Homo sapiens
Source: Harmonizome dataset NIBR DRUG-seq U2OS MoA Box Gene Expression Profiles
Set type: drug perturbation
Association: gene-drug perturbation associations by differential expression of gene following drug perturbation
Measurement: gene expression by RNA-seq

Increased expression (5):
- LSM7 (LSM7 homolog, U6 small nuclear RNA and mRNA degradation associated)
- TSPO (translocator protein)
- MRPL14 (mitochondrial ribosomal protein L14)
- RPS28 (ribosomal protein S28)
- DDTL (D-dopachrome tautomerase like)

Decreased expression (1):
POLM

Set: BF-22-EP86_0.01uM
Dose=0.01uM, Gsk-1059615, Phosphatidylinositol 3-Kinase alpha (PI3Kalpha) Inhibitors targeting PIK3CA (Novartis, 23582824)
Link: https://pubchem.ncbi.nlm.nih.gov/compound/23582824
